# P2RY4

Organism: Homo sapiens
Source: Harmonizome dataset LINCS L1000 CMAP CRISPR Knockout Consensus Signatures
Set type: gene perturbation
Association: gene-gene associations by differential expression of gene A following perturbation of gene B
Measurement: gene expression by L1000 assay

pyrimidinergic receptor P2Y, G-protein coupled, 4. The product of this gene belongs to the family of G-protein coupled receptors. This family has several receptor subtypes with different pharmacological selectivity, which overlaps in some cases, for various adenosine and uridine nucleotides. This receptor is responsive to uridine nucleotides, partially responsive to ATP, and not responsive to ADP. [provided by RefSeq, Jul 2008] (NCBI Entrez Gene Database, 5030)

Increased expression (250):
HSPA1A, RGCC, TNNT1, OXA1L, DEFB1, MSLN, THBS1, PDZD2, TCTA, MGLL, SPINT1, RNF167, SERPINB2, PLLP, CRISP3, PAPSS2, CYP4B1, EEF1A2, FXYD2, BGN, PPP1R15A, ALCAM, AMOTL2, PROM1, INHBA,
IDH2, TSPYL5, TNNC1, GALNT14, TPPP3, COXFA4L2, TACSTD2, PLK2, CHST15, ALDH8A1, MFAP3L, EIF3D, SLC25A13, KLK8, BHMT, GSTP1, MNAT1, EXT1, TMEM176B, RUNX1, LMO2, SLC18A1, FOSB, TFRC, SIK1,
ARG1, DYNLL1, HSPA2, GALC, XPNPEP1, HOXC10, CCN2, SH3BP4, BBOX1, SDC1, LOXL2, NDRG1, PFKP, ARHGEF28, BCAS1, DDT, CD93, PXDN, SGK1, CDC42EP3, MCCC1, M6PR, TRIM8, SLC3A1, RTN2,
VNN1, OGDHL, COLEC11, TIMM9, MCAM, COL11A1, LIMK2, PTPN3, WARS1, PRKCA, SH3TC1, RFTN1, RGS1, SLC1A5, FRY, DYSF, FSCN1, KLK11, VAMP8, PTGER2, SERPINB6, UPB1, GATD3, S100A12, ESM1,
ADGRG6, DDIT4, MYOF, CDK18, UCP2, CCDC198, DNAJC15, HSPA6, RSL1D1, PYCARD, SLC7A11, GPNMB, STK10, IVNS1ABP, DPYS, FGFR1, HSPA12A, WBP2, ADGRG1, COL16A1, AQP9, MAL, NPR1, DYRK3, EMP2,
PKM, PIEZO2, IGLL1, SMAD6, STAG3, SLC6A3, FOSL2, MYRF, GREM1, PARL, FCN3, PTPRK, CNPY3, BCL2L2, CDC42EP1, C14orf132, CAPN3, OBSL1, WWC1, KLK10, PDZD8, DEPP1, BEX1, SPPL2B, SLC31A2,
AP2M1, SARS1, SLC25A6, LRPPRC, TEAD4, RXYLT1, RAPGEF5, DRAM1, NEFM, BLTP2, LDLRAD4, S100A11, CIRBP, RASSF2, COL18A1, APOLD1, NOX4, PVR, TBX2, CCP110, RIPK4, SKIC8, RAB17, ADSL, CDH16,
GAS6, NR4A1, REPIN1, GAB2, CDV3, MTHFD1, CLPX, HSPA4L, TNNC2, GUCY2C, SPATA20, CLIP2, PKP4, SLC25A46, PHLDA1, BEX4, VEGFA, SPINT2, PODXL, KLK6, PRMT5, NRCAM, DKK1, TM7SF3, PLCL1,
AOPEP, C5AR1, PPM1G, RRAD, PTEN, DHRS2, HSD11B1, ATF4, AMPD3, SNHG32, MID1IP1, ZYX, CTSD, BASP1, TTN, P3H2, HCK, OXTR, SHMT2, TJP2, LY6G6C, BTF3P11, TFPT, CDR2L, ANGPT2,
FILIP1L, RAB40B, ZMAT3, PRAME, TGM1, TMEM204, NUDT4, WFDC2, ATP6V1E1, WIPI1, LEPROT, CA2, PDZK1IP1, GPRC5C, MLF2, KRT23, PPIB, ASRGL1, PPM1F, RPL10, DDX1, ACSM3, FES, FXR1, ACAA1

Decreased expression (249):
SELENOP, SLC16A1, NTS, AGR2, TNC, CXCL13, CXCL14, IFI44L, CD320, CCNB1, GOLM1, MCOLN1, SLC26A3, DSP, ADH1B, ACKR1, TMEM158, IFIT1, DSTN, GPM6B, GRIA2, CFD, COLEC12, TFF3, OLFM4,
DCUN1D4, CKS2, PBX1, SCGB1D2, ESR1, SATB2, SCGB2A2, CEACAM5, CIDEC, TOX3, CCNG2, CTSK, GNAS, CHRDL1, GLIPR1, FSTL1, FUCA1, AIM2, ZNF589, BAG2, TMEM106B, MX1, FABP4, APOD, A2M,
AKR1B10, CPA3, DCLK1, IGF1, OAS1, MRTFB, RSAD2, ZNF91, SPARCL1, TGFBR3, PLA2G2A, PHACTR2, TFPI, PPP3CA, CTSZ, OAS2, PCNA, KLRB1, ELP1, PTN, IKBKE, COL4A5, IFI6, TPD52, PAK1,
LMO3, CD48, CCDC86, CD52, CSRP3, ADAMDEC1, ADIPOQ, HOPX, MS4A1, PLIN1, PDIA4, FKBP11, CDH17, SERPINB5, IL2RB, ITM2A, COG5, DUOX2, GBP2, PRDX2, TCF4, SPINK2, PSIP1, NUDT11, CD2,
IFITM1, NIBAN1, CD59, GJA1, HERC6, NTRK2, IFI27, COL5A2, GSTT1, ARHGEF12, SAT1, SNTB2, SRPX, TPSAB1, CEACAM7, PTPN4, SFRP4, FAM3C, HSD17B6, CALD1, TENT5A, MMD, SLC38A1, F13A1, SELENBP1,
ADA, SRC, TFF1, GCNT1, ENPP1, CCL21, C3, COL4A6, MYH11, GSTA4, HPGD, HAT1, CCL8, ZSCAN18, CXCL5, PDIA3, TM4SF1, AKR1C3, SI, ASPH, SAMD9, COL6A1, PJA1, CDK19, CITED1,
MX2, APLP2, PMP22, PLSCR4, ZNF443, DDX60, PERP, ARL6IP5, CSNK1A1, CCL19, PHF11, GNG12, BCAP29, HLTF, ISG15, MSX1, SERPING1, ZNF43, PRKCB, MSANTD2, ENAH, MALL, C1GALT1C1, TMEM126B, COL15A1,
TM4SF20, SMARCA1, COL6A3, DNAJC12, MAOA, HMGB3, SCD5, GUCA2A, EMP1, ACE2, ME2, ABHD3, ITK, GTF2H5, MEX3D, TIMP4, CDR2, PLPP1, ITPRID2, STK26, SFRP1, GOLIM4, TUBB2A, CEACAM6, KRT17,
CAV1, RPS4Y1, DCSTAMP, MEP1A, STT3A, TXNIP, HSD17B2, HEPH, MTARC1, IL33, GNA11, FBLN1, LAIR2, FCGBP, RETSAT, CRLF1, NDUFA7, CHST7, JAG1, BMI1, GABRE, AKAP7, SRSF10, NAP1L2, C1orf21,
STOM, ZNF117, IL11RA, MGP, APOH, FMO5, MCUB, NOVA1, TMEM50B, C1S, FCMR, RHOH, CREB1, SNX7, IRF9, SLC39A6, TBC1D9B, UBB, LPXN, TBX3, SSR1, GEM, CD8A, SAMHD1

Link: https://ncbi.nlm.nih.gov/gene/5030
